Gene set: CPC006 HEPG2 6H-pp-30-11.1
Species: Homo sapiens
Database: Enrichr library LINCS L1000 Chem Pert
Set type: genes differentially expressed after treatment with a drug or compound
Resource: https://clue.io/

Up-regulated or higher (52):
ACTL7A ADAM11 ADCY9 ADGRG1 APBA1 ARHGEF18 ARIH1 ARSD ASF1A BICD2 BLVRB BMP10 BRD3OS C1orf35 CA4 CAD CAPN9 CARMIL1 CLDN15 COL4A3 CPN2 CYP51A1 DCAF11 DKK3 DMWD
DTX2 EDA2R EDEM1 EPOR HDAC6 HMOX1 HTR5A KAT2B KCND3 KIF5C KLHL26 MPZL1 MTCL1 NTRK2 OGFRL1 OXA1L PGGT1B PPP1R14B REEP5 RELB SLC14A2 SLC5A6 TIMP3 TLE6 WWC2
ZNF787 ZNHIT3

Down-regulated or lower (26):
AAK1, ACRV1, AKR7A3, APEH, APOA1, ATRX, BAHD1, CAPRIN2, CD164, DNTTIP2, DRD1, DSG2, EPB41L1, ETF1, GOLGB1, HADHB, HMBS, HNRNPL, ICAM3, IFNA2, IFT81, ILK, PLEKHH3, ZNF821, ZNF83,
ZNF862
